Organism: Rattus norvegicus
Source: Enrichr library TG GATES 2020
Set type: genes differentially expressed in rat or human cells and tissues after a compound
Resource: https://toxico.nibiohn.go.jp/english/

Genes (79):
Caprin2, Bub1, Abhd8, Ldhb, LOC100912602, Ska1, Il6r, Cyp8b1, Kif11, Zeb2, Cenpk, Plvap, Cdca3, Arid4a, Kif20b, Alox15, Cdc20, Aurkb, Cyp7a1, Chd1, Cdkn3, Ca3, Nuf2, Pclaf, RBM12B1,
Prc1, Ccnb1, Racgap1, Mbnl3, Aurka, Shcbp1, Aspm, Tpr, Sesn1, Usp2, Skil, Ect2, Fabp4, Tmem163, Insig1, Klf10, Ccnb2, Utrn, Ifit3, Hmmr, Mcm6, Nrip1, Pbk, Uba5, Rhd,
Tob2, Dido1, Gpsm2, Col8a1, Spc25, Slc2a5, Bcl6b, Mki67, Inpp1, Slc4a1, Nusap1, Retreg1, Srgap2, Tcf19, Cdk1, Dlgap5, Ezh2, Tent5c, H2ax, Lpin1, Prkd3, Prtg, Rbl1, Atosa, Top2a,
COX20B, Pptc7, Tspo, Dcun1d1

Gene list: 24hr enalapril
